# GSE67543 Fetal-vs-Adult BetaCells Hs Islet

Organism: Homo sapiens
Source: Enrichr library Diabetes Perturbations GEO 2022
Set type: genes differentially expressed in disease samples or models against controls
Resource: https://appyters.maayanlab.cloud/#/Gene_Expression_T2D_Signatures

Up-regulated or higher (219):
ABCA13, AFF2, AIF1, ALOX5AP, AMN, ANXA1, APBB1IP, APOB, AQP9, ARHGAP4, ARHGDIB, ARHGEF19, ATP8B4, AZU1, BASP1, BCL2A1, BPI, BTBD17, C2CD4C, C3AR1, CADM3, CALB2, CAMKV, CAMP, CCL3L3,
CCL4, CD177, CD48, CD53, CDA, CDCA7, CEACAM3, CEACAM6, CEACAM8, CHI3L1, CLC, CLEC4D, CLPS, CNTNAP4, CORO1A, CPA3, CRISP3, CSF2RB, CSF3R, CST7, CTSG, CXCR4, CYBB, DEFA1, DEFA1B,
DEFA3, DEFA4, DGKK, DLK1, DOCK2, DOK3, DPEP1, DTL, DTX1, DUSP2, DUSP9, DYSF, E2F1, ECEL1, EFNA4, EGR2, EIF3CL, ELANE, EPHA6, EPHA7, EPPK1, EPX, ERG, EYA2, FAM131B,
FBXL7, FCER1G, FCGR3B, FGFR3, FGR, FHL3, FPR2, G0S2, GATA6, GFI1, GLT1D1, GPC3, GPR153, GPSM3, HBA1, HBA2, HBB, HBG1, HBG2, HCAR2, HCAR3, HCK, HCST, HDC, HK2,
HK3, HRH2, HRH3, HYAL3, IFI16, IFITM2, IGDCC4, IGF2BP1, IGLON5, IKZF1, IL18RAP, IL1B, IL1R2, IL1RN, ISX, ITGAM, ITGB2, ITM2A, JAML, KCNT2, KIF4A, LAPTM5, LCP1, LCP2, LGALS1,
LINGO1, LPCAT2, LTF, LYZ, MCEMP1, MEX3A, MFAP2, MFAP4, MKI67, MMP8, MMP9, MNDA, MPO, MS4A3, MYB, MYBL2, MYO7B, NCF4, NEIL3, NETO1, NEUROG3, NFE2, NKG7, NNAT, NTM,
ORM1, P2RY13, PADI2, PADI4, PGLYRP1, PIK3R5, PLCB2, PLEK, PLPPR5, POSTN, PRG2, PROK2, PRTN3, PTN, PTPRE, RAC2, RASAL3, RELN, RETN, RGS19, RMI2, RNASE2, RNASE3, S100A12, S100A8,
S100A9, SAMSN1, SASH3, SELL, SELPLG, SEMA3A, SEMA5B, SERPINB2, SERPINF2, SFRP1, SFT2D3, SIGLEC14, SIGLEC5, SLA, SLIT2, SPI1, SRGN, SST, STRA6, STX11, SUSD3, TAC3, TAGAP, TENM2, TGFBR2,
TLR4, TMC8, TMEFF2, TMEM190, TMEM71, TNFAIP6, TREM1, TRIM29, TRPM5, TSPO, TUBB4A, TYROBP, VANGL2, VIM, VNN2, WAS, WDFY4, ZNF423, ZNF521

Down-regulated or lower (185):
ABCB11, ADAM20, ADCYAP1, AKAIN1, ALB, ALK, ALOX12B, ALS2CL, AMY2A, ANKRD34C, AQP3, ARRDC2, BAAT, BEGAIN, BFSP1, BHLHE41, BLK, BMP5, BOK, BPIFC, C2CD4B, CAMK2N2, CAPN13, CBLC, CD5,
CDKN2A, CFAP99, CLDN20, CLIP4, CLVS2, CNKSR2, CNTN5, CNTNAP5, COLGALT2, CPLX1, CPLX2, CPNE8, CPNE9, CROCC2, CRYGS, CTAGE6, CUZD1, CYP1A1, CYP27A1, DCD, DDX60, DNAI1, DNM3, DYNC1I1, EDA2R,
EFHD1, EID3, ENGASE, EYA1, F11, FAM107A, FBXO2, FCRL5, FGF17, FGF23, FHL1, FOXE1, FOXQ1, G6PC2, GAD1, GAS2L1, GLRA1, GPM6A, GPX2, GRIN2A, HAPLN4, HEPACAM, HERC5, HGD, HR,
HSD17B14, HSD17B3, HSF4, HTATIP2, IAPP, IL20RA, ITPR3, JAKMIP1, JPH3, KCNK1, KCTD14, KLF9, KRT222, KRT7, LECT2, LGI3, LIMCH1, LONRF3, LPAR4, LYNX1, MAMDC2, MAT1A, ME1, MEP1B, MT1E,
MT1X, MT2A, MUC12, MUC13, MUC3A, MUC5AC, MYRFL, NAP1L2, NAT16, NEUROD2, NPM2, NPTX2, NPY, NRG2, NRSN1, NUDT18, OSGIN1, OTOGL, OXGR1, P2RX2, PCDHA11, PCDHA12, PCDHGA4, PCSK5, PDE10A,
PGR, PHF21B, PHYHIP, PLA1A, PNLIP, POTEJ, PRCD, PRKCE, PRSS2, PRSS3, PSG2, PTGDS, RDH12, REG1A, REG1B, REG3A, RGS16, SCRT1, SDC4, SDCBP2, SERPINA3, SERTAD4, SFTPA1, SIX2, SIX3,
SLC29A2, SLC35D3, SLC4A10, SLC4A11, SLC8A2, SNCB, SOD3, SPATA18, SPDYE6, SPR, SRXN1, SSPN, SSX7, SYNGR3, SYPL2, SYT16, TCEAL6, TCHH, TEKT1, TFAP2C, TGFBR3, THRB, TMCO4, TMEM255A, TMOD1,
TNFRSF11A, TSTD2, UAP1L1, VAT1L, VEGFD, VGF, VWA3A, VWC2L, ZNF354B, ZNF385D

Study: GSE67543
